Gene set: LJP007 PC3 24H-KIN001-244-10
Species: Homo sapiens
Database: Enrichr library LINCS L1000 Chem Pert
Set type: genes differentially expressed after treatment with a drug or compound
Resource: https://clue.io/

Up-regulated or higher (52):
CTSZ, CCN2, CAP2, TFAP2A, SPSB3, PECR, FBN2, RNF128, SIK1, LDOC1, TBX3, TAOK3, TIMP3, ALDH2, GADD45B, RARRES1, TNS3, MEIS1, LIMCH1, COLEC12, ADGRG6, PLLP, CREB1, CHN2, IRS1,
ALDH6A1, PTN, MMP11, SLC2A10, FEZ1, KRT19, ACSF2, SMAD3, PRSS23, DNAJC6, DSP, TXNIP, CLIC5, ABCG2, PIK3C2B, ADAMTS1, LXN, CAMK2N1, MET, FEZ2, FAM8A1, MAP2K5, FST, FUCA1, IRS2,
MAFF, KRT8

Down-regulated or lower (34):
- AGPAT5 (1-acylglycerol-3-phosphate O-acyltransferase 5)
- BNIP3 (BCL2 interacting protein 3)
- CASP7 (caspase 7)
- CDC25B (cell division cycle 25B)
- CEP55 (centrosomal protein 55)
- CHSY1 (chondroitin sulfate synthase 1)
- CRIP2 (cysteine rich protein 2)
- CSNK1A1 (casein kinase 1 alpha 1)
- DTL (denticleless E3 ubiquitin protein ligase adapter)
- ENO1 (enolase 1)
- EZH2 (enhancer of zeste 2 polycomb repressive complex 2 subunit)
- GCH1 (GTP cyclohydrolase 1)
- GINS2 (GINS complex subunit 2)
- ITGB1BP1 (integrin subunit beta 1 binding protein 1)
- KIF14 (kinesin family member 14)
- MAPKAPK3 (MAPK activated protein kinase 3)
- NFATC3 (nuclear factor of activated T cells 3)
- NTRK2 (neurotrophic receptor tyrosine kinase 2)
- PBK (PDZ binding kinase)
- PFKP (phosphofructokinase, platelet)
- PNP (purine nucleoside phosphorylase)
- POLE2 (DNA polymerase epsilon 2, accessory subunit)
- RHOB (ras homolog family member B)
- RNF138 (ring finger protein 138)
- RPA3 (replication protein A3)
- RRM2 (ribonucleotide reductase regulatory subunit M2)
- S100A2 (S100 calcium binding protein A2)
- SDHB (succinate dehydrogenase complex iron sulfur subunit B)
- SLC43A3 (solute carrier family 43 member 3)
- STEAP3 (STEAP3 metalloreductase)
- TMSB15A (thymosin beta 15A)
- TXNDC9 (thioredoxin domain containing 9)
- TYMS (thymidylate synthetase)
- VDAC1 (voltage dependent anion channel 1)
